Organism: Rattus norvegicus
Source: Enrichr library DrugMatrix
Set type: genes differentially expressed in rat or human cells and tissues after a compound
Resource: https://ntp.niehs.nih.gov/drugmatrix/

Up-regulated or higher (314):
Aadac Acaa2 Acadl Acat1 Acsl4 Actr10 Adi1 Adora3 Auh Ak2 Akr1c14 Akr7a3 Aldh6a1 Alox15 Ankrd13c Apoa1 Apoa2 Apoa5 Apoc1 Arf4 Arl8b As3mt Atp5f1c Atp5f1d Atp5mc1
Atp5mc3 Atp5mf Atp5pb Atp5po Atp6v1c1 Atp6v1f Banf1 Bcap31 Bkgd Bola1 Btf3l4 Bzw1 C1galt1c1 C2 C4bpa C4bpb C5l1 Calm2 Cavin3 Cbr4 Ccl6 Ccz1 Cd63 Cdc42 Cdc50a
Cdo1 Cela1 Cept1 Ces1c Cfi Chchd3 Chka Chmp5 Chpt1 Churc1 Cib1 Clta Cmbl Cmpk1 Comt Cox5a Cox7a2l Cox7b Cstb Cycs Cyp1a2 Cyp2a2 Cyp2c6 Cyp3a18 Cyp3a23-3a1
Cyp51 Cyp7a1 Ddx27 Decr1 Depp1 Dnaja2 Dnajc12 Dnajc15 Dpys Dstn Dusp7 Ebpl Eef2 Ehhadh Eif2s1 Eif2s2 Eif3h Emc3 Enc1 Erlin1 Faap24 Fabp1 Fabp2 Fkbp11 Fmc1
Fmo5 Fth1 Gars1 Gch1 Gck Gclm Gdi2 Gfm1 Glod4 Glod5 Glyatl2 Grpel1 Gsta3 Gtf2h5 Hadhb Havcr1 Hibadh Higd2a Hmga2 Hmgcr Hmgcs1 Hmox1 Hprt1 Hsbp1 Hsd17b10
HSD3B Hspe1 Idi1 Il1rap Inhbe Isca2 Pnp Krcc1 Lamp2 Ldhal1 Ltap1 Lyplal1 Mbl1 Mdh2 Memo1 Mgmt Mgst1 Mmp2 Mrpl15 Mrpl16 Mrpl17 Mrpl18 Mrpl21 Mrpl28 Mrpl32
Mrpl41 Mrpl43 Mrpl53 Mrpl9 Mrps28 Mrps33 Mrps35 Mrps7 Msmo1 Mterf4 Mtx2 Naxd Ndfip1 Ndufa3 Ndufa5 Ndufb11 Ndufb5 Ndufb7 Ndufv2 Nipsnap3a Nlgn2 Nme1 Nme2 Nme3 Npm1
Nptxr Nqo1 Nudt4 Nup188 Nupr1 Pabir1 Paics Pbld1 Pck1 Pdcd2 Pdcd6ip Pecr Perp Pfdn1 Pfdn5 Pgcka1 Pgrmc1 Pnrc2 Polg2 Polr2g Pon2 Pop5 Popdc2 Prdx1 Prdx2
Prdx4 Psat1 Psma2 Psma4 Psma5 Psma6 Psmb10 Psmb2 Psmb4 Psmb7 Psme1 Psme2 Psph Ptcd3 Pxmp2 Pyroxd2 Rab5if Ran Rbis Rbp1 Rdh11 Retreg1 RGD1561181 RGD1564906 RGD1565157
Rnaset2 Rnf128 Rnf5 Rnls Rpl10 Rpl10a Rpl12 Rpl32 Rpl35a Rpl39 Rpp14 Rps10 Rps11 Rps19 Rps20 Rps5 Rps6 Rps7-ps20 Rps8 Rpsa S100a16 S100a9 Sar1b Scn4a Scp2
Sdhd Sec11a Sec11c Selenof Selenoh Selenop Selenow Serpina10 Sfr1 Skic8 Slc25a20 Slc40a1 Smim26 Smim7 Snrnp25 Snrnp27 Snrpel1 Snw1 Sod1 Spp2 Srsf11 Sub1 Sult1b1 Sult1e1 Sult2a1
Tacr1 Tagln2 Tars1 Tbca Timm10 Timm23 Timm8a1 Tmed7 Tmem11 Tmem135 Tmem14c Tmem205 Tmem256 Tsc22d3 Tsku Tspan12 Ttc1 Txn1 Tyrobp Uba2 Ube2b Ubl3 Ugp2 Ugt2b15 Upb1
Uqcrc2 Uqcrh Urod Use1 Vdac3 Vmp1 Vps29 Vps51 Washc3 Yars1 Ybx3 Zfand6 Zfp260 Zfp354a

Down-regulated or lower (286):
Ca3, Ldha, Tmem176a, Ftcd, Pitpnb, Foxa2, Cpb2, Rarres2, Gnpnat1, Slc37a4, Ip6k1, Tpcn1, Csad, Abcb11, Scarb1, Atf3, Tmbim6, Mst1, Hao2, Cyp2f4, Cuta, Wbp2, Zfp36l1, F10, Cxcl12,
Pah, Sult1a1, Slc22a7, Sypl1, Sdc2, Abi1, Lman1, Wdr83os, Pttg1ip, Tmem97, Rps17, Acox1, Rack1, Slc25a30, Jun, Tgm2, Katnbl1, Clu, Dgat2, Fah, Sparc, Plk2, Fasn, Gstt3, Pdia5,
Urah, Osgin1, Serpina3m, Rdh7, Slc2a2, Otc, Slco2b1, Fetub, Gucy1b2, SULT1C1, Mogs, Nipsnap1, Ccdc47, Stard10, Tfrc, Dhtkd1, Gsta2, C17h6orf62-ps1, Fos, Nsdhl, Dio1, Bag3, Acta2, Bckdhb, Psmd11,
Pgam1, Haao, Rnase4, Rnf10, Ei24, Cisd3, Slc38a3, Sgta, Slc22a18, Fbxo9, Cpn1, Asgr1, Gpat4, Sf3b2, Macrod1, Serpind1, Akr1a1, F5, Dmgdh, Apoe, Alad, Serp1, Mpnd, Htra1, Hmgn1,
Ang, Pigr, Fgb, Lamtor1, Vdac2, Nedd4, Cyp2c11, C9, Grhpr, Alb, Serping1, Srsf5, Psmg1, Acp2, Mat1a, Fmo1, Plbd2, Spcs3, Abcc2, Vtn, Acy1, Abhd14b, Smpd1, LOC685548, Cdip1,
Copz1, Srd5a1, Plpp3, Hadh, Prph, Tcp1, G0s2, Arhgef19, Gc, Pdia3, Furin, Nfe2l2, Insig2, Abcc6, Gamt, Rps3a, Zfp36, Echdc2, Tpt1, Psmd2, Ethe1, Fads1, Wbp1l, Gstm1, Rps15,
Eln, Aspg, Os9, Nit1, Hspa8, Fcgrt, Serpina3n, Tfg, Lrp1, Dab2ip, Apcs, Ephx1, Proc, Cyp2e1, Wfdc2, C1qa, Gnb1, Sdhb, Btg2, LOC100125365, Rrbp1, Gjb1, Cd14, C3, Cyb5a,
Ugdh, Dpp4, G6pc1, Mgat4b, Shmt2, Myh9, Pgap6, C13h1orf115, Cd302, Amacr, Serpina11, Swi5, Litaf, Fbp1, Ndufb10, Cyp2c22, Tat, Pon1, Rmnd5a, Cp, Prelid1, Slc16a1, Dlc1, Mtarc2, Rbbp7,
Hpn, Gldc, Tubb4b, Selenbp1, Itih3, Copa, Slc6a18, Hrg, Cyp4f6, Glul, Gk, Cth, Tsc22d1, Coa5, Tln1, Adipor2, Fam120a, Ctsc, Anpep, Cox14, Gdf15, Erp29, Acly, Pts, Ccs,
Stac3, Hacl1, Ier2, Pmvk, Hsd3b7, Hspa5, Col18a1, Mrfap1, Itih4, Hsd17b6, Icam1, Pacc1, Azgp1, Amfr, Gbe1, Prodh2, Cbs, Kynu, Pdia4, Agt, LOC120101643, Ncln, Plg, A2m, Septin9,
Fabp7, Mpp1, Nsmaf, Ppp1r3c, Ctdsp1, Oaf, Lypla2, Acsl1, Tst, Akr1d1, Lcat, Gnmt, Dhrs3, Nherf1, Cideb, Sumo3, P4hb, Slpi, Acadm, Phlda3, Adh1c, Arap1, Bach1, Slc25a25, Ap2m1,
Slc25a10, Ahcy, Uso1, Serpina3c, Slc10a1, Akap4, Stt3b, Ywhag, CES5, Hal, Prkd3

Gene set: Benzocaine-1100 mg/kg in Corn Oil-Rat-Liver-3d
